# CPC006 RMGI 6H-trichostatin a-10.0

Organism: Homo sapiens
Source: Enrichr library LINCS L1000 Chem Pert
Set type: genes differentially expressed after treatment with a drug or compound
Resource: https://clue.io/

Up-regulated or higher (113):
AAGAB, AAK1, ACBD3, ACOX1, ACRV1, ACTR8, ADGRV1, AFF1, AKAP8L, AKAP9, AKR1C2, ALAS1, ANAPC5, ANKRA2, AOX1, APBA1, APBB2, APOE, ARIH1, ATAD2, ATP6V0A2, ATP8B3, ATXN2L, AVEN, BBIP1,
BCL7B, BMP10, C11orf71, C1orf35, CAPN9, CCDC144A, CCKBR, CCNA1, CCR3, CD4, CD44, CFAP68, CIAPIN1, CIB2, CLDN15, COL18A1, COPZ2, CPN2, CTSS, CUL4B, CYP51A1, DNAH3, DNTTIP2, EIF4B, EPB41L1,
EPOR, F7, FLNA, FLT1, FOXO4, FPGS, GADD45A, GFPT2, GNAI3, GNAQ, GPD2, GRK6, GTF2E2, GUSB, GUSBP11, GYPA, GZMH, HAB1, HOXB9, HSPH1, HTR5A, IDE, IFT122, IGHM, IKBKB,
ITGBL1, JMJD7, LHCGR, MCOLN1, MDH1, MUC1, MVP, NCR3, NFIB, NPM1, NPTN, NPY, NRXN3, PAGR1, PLS1, PPP1CC, PRCP, PROS1, PRPF18, PTMA, PTPRC, PWP1, RASA1, SLC14A2, SNX6,
STK10, STX1A, SYT11, TANC2, TEDC2, TGM2, TIMELESS, TMEM164, XIST, XPO7, ZNF821, ZNF862, ZNF91

Down-regulated or lower (86):
- MTCL1 (microtubule crosslinking factor 1)
- PRB1 (proline rich protein BstNI subfamily 1)
- CACNB1 (calcium voltage-gated channel auxiliary subunit beta 1)
- ATP6V1C1 (ATPase H+ transporting V1 subunit C1)
- DHRS2 (dehydrogenase/reductase 2)
- ACO1 (aconitase 1)
- DDX31 (DEAD-box helicase 31)
- HHEX (hematopoietically expressed homeobox)
- FDFT1 (farnesyl-diphosphate farnesyltransferase 1)
- BAHCC1 (BAH domain and coiled-coil containing 1)
- AQP1 (aquaporin 1 (Colton blood group))
- ARID4B (AT-rich interaction domain 4B)
- BBIP1 (BBSome interacting protein 1)
- LINC01565 (long independently transcribed non-coding RNA 1565)
- TMPRSS3 (transmembrane serine protease 3)
- DEGS1 (delta 4-desaturase, sphingolipid 1)
- RAC2 (Rac family small GTPase 2)
- CCDC15 (coiled-coil domain containing 15)
- ZNF79 (zinc finger protein 79)
- CENPM (centromere protein M)
- CDHR1 (cadherin related family member 1)
- CSPG5 (chondroitin sulfate proteoglycan 5)
- HEATR1 (HEAT repeat containing 1)
- TRMT5 (tRNA methyltransferase 5)
- TBPL1 (TATA-box binding protein like 1)
- HOOK1 (hook microtubule tethering protein 1)
- ZSCAN12 (zinc finger and SCAN domain containing 12)
- ZNF783 (zinc finger protein 783)
- KBTBD2 (kelch repeat and BTB domain containing 2)
- CROCC (ciliary rootlet coiled-coil, rootletin)
- PNMA2 (PNMA family member 2)
- MAPRE3 (microtubule associated protein RP/EB family member 3)
- DOCK6 (dedicator of cytokinesis 6)
- ADM (adrenomedullin)
- SH3BP5 (SH3 domain binding protein 5)
- HLA-DMA (major histocompatibility complex, class II, DM alpha)
- FAM184A (family with sequence similarity 184 member A)
- FHL1 (four and a half LIM domains 1)
- CALY (calcyon neuron specific vesicular protein)
- CCHCR1 (coiled-coil alpha-helical rod protein 1)
- NOP14-AS1 (NOP14 antisense RNA 1)
- CD84 (CD84 molecule)
- ERLIN1 (ER lipid raft associated 1)
- ASGR1 (asialoglycoprotein receptor 1)
- HLF (HLF transcription factor, PAR bZIP family member)
- GAA (alpha glucosidase)
- ITGB6 (integrin subunit beta 6)
- HLTF (helicase like transcription factor)
- CTNND1 (catenin delta 1)
- NUSAP1 (nucleolar and spindle associated protein 1)
- RFX5 (regulatory factor X5)
- MYL9 (myosin light chain 9)
- ACSBG1 (acyl-CoA synthetase bubblegum family member 1)
- CDK5RAP3 (CDK5 regulatory subunit associated protein 3)
- ZNHIT6 (zinc finger HIT-type containing 6)
- DPYD (dihydropyrimidine dehydrogenase)
- MTDH (metadherin)
- CASP3 (caspase 3)
- TCERG1 (transcription elongation regulator 1)
- ARF6 (ARF GTPase 6)
- CEP83 (centrosomal protein 83)
- RAB11FIP2 (RAB11 family interacting protein 2)
- FTSJ1 (FtsJ RNA 2'-O-methyltransferase 1)
- COA1 (cytochrome c oxidase assembly factor 1)
- JADE2 (jade family PHD finger 2)
- JMJD6 (jumonji domain containing 6, arginine demethylase and lysine hydroxylase)
- NRCAM (neuronal cell adhesion molecule)
- AP1M2 (adaptor related protein complex 1 subunit mu 2)
- TXNL4B (thioredoxin like 4B)
- BBS4 (Bardet-Biedl syndrome 4)
- EIF4A1 (eukaryotic translation initiation factor 4A1)
- DPY19L2P2 (DPY19L2 pseudogene 2)
- PRDX6 (peroxiredoxin 6)
- ATXN10 (ataxin 10)
- DUX1 (double homeobox 1)
- HRC (histidine rich calcium binding protein)
- RAB3GAP1 (RAB3 GTPase activating protein catalytic subunit 1)
- ABHD2 (abhydrolase domain containing 2, acylglycerol lipase)
- PSMC6 (proteasome 26S subunit, ATPase 6)
- STAT5B (signal transducer and activator of transcription 5B)
- ZNHIT2 (zinc finger HIT-type containing 2)
- FAM149B1 (family with sequence similarity 149 member B1)
- CREB1 (cAMP responsive element binding protein 1)
- CPOX (coproporphyrinogen oxidase)
- KHDC4 (KH domain containing 4, pre-mRNA splicing factor)
- SMNDC1 (survival motor neuron domain containing 1)
